Berberine (chloride hydrate)_CHP-212
Homo sapiens, Harmonizome dataset Tahoe Therapeutics Tahoe 100M Perturbation Atlas

Berberine (chloride hydrate) perturbation in CHP-212 cell line (Tahoe Therapeutics)

Set type: drug perturbation
Association: gene-drug perturbation associations by differential expression of gene following drug perturbation
Measurement: gene expression by RNA-seq

Increased expression (100):
AKAP12, PTPRD, VCL, LSAMP, NRG1, VMP1, TLE4, NALF1, PDE4D, HSP90B1, SMYD3, PRKCA, GBE1, CRH, FERMT2, THSD4, TENM4, PTPRK, ZNF638, KCTD16, CDH10, FNDC3A, ZSWIM6, SET, MEIS2,
PLEKHA5, ANTXR1, PTPRM, EXT1, PDLIM5, RABGAP1L, COL4A5, HNRNPC, PSD3, PLAT, BCAS3, DNM3, TPM1, EFNA5, RAD51B, CPED1, CACNA2D1, MACF1, STXBP5, IGFBP3, EXOC4, CEMIP, GIGYF2, AUTS2, PACS1,
GREM2, PHF14, ASCC3, ATRX, GOLGB1, INTS6, TRIO, HIP1, R3HDM2, TAS2R14, IMMP2L, TRIM24, RBM20, CUX1, N4BP2L2, SBF2, ADARB1, BMPR2, BICD1, TCF12, PCBP3, NPAS2, SLC39A11, HOMER1, COL5A1,
FNDC3B, VPS13B, FN1, DST, CCDC57, ADGRG6, CDH13, PPFIBP1, NPM1, TTC17, FLT1, MBTD1, EXOC6B, IGF2BP3, FBXO11, SPOP, ANKS1A, SENP6, KDM2A, ANKIB1, RASSF8, UBE2E1, SKIL, PRKG1, INSIG2

Decreased expression (100):
- DDX1 (DEAD-box helicase 1)
- GAPDH (glyceraldehyde-3-phosphate dehydrogenase)
- IGF2 (insulin like growth factor 2)
- VIM (vimentin)
- MAP1B (microtubule associated protein 1B)
- PTMA (prothymosin alpha)
- TRIB2 (tribbles pseudokinase 2)
- COL1A1 (collagen type I alpha 1 chain)
- TMSB10 (thymosin beta 10)
- RPS24 (ribosomal protein S24)
- ANXA2 (annexin A2)
- NF1 (neurofibromin 1)
- COL3A1 (collagen type III alpha 1 chain)
- RPL38 (ribosomal protein L38)
- HSPA5 (heat shock protein family A (Hsp70) member 5)
- RPL23 (ribosomal protein L23)
- TPT1 (tumor protein, translationally-controlled 1)
- TBX2 (T-box transcription factor 2)
- LOC112694756 (uncharaterized LOC112694756)
- RPS6 (ribosomal protein S6)
- SCD (stearoyl-CoA desaturase)
- SPTBN1 (spectrin beta, non-erythrocytic 1)
- EEF2 (eukaryotic translation elongation factor 2)
- RPS19 (ribosomal protein S19)
- RPL35A (ribosomal protein L35a)
- RPL4 (ribosomal protein L4)
- FRMD4A (FERM domain containing 4A)
- ACTG1 (actin gamma 1)
- BIRC6 (baculoviral IAP repeat containing 6)
- PRRC2C (proline rich coiled-coil 2C)
- WDR45B (WD repeat domain 45B)
- MARCHF6 (membrane associated ring-CH-type finger 6)
- RNF213 (ring finger protein 213)
- ARIH1 (ariadne RBR E3 ubiquitin protein ligase 1)
- LMNA (lamin A/C)
- FTL (ferritin light chain)
- NUCKS1 (nuclear casein kinase and cyclin dependent kinase substrate 1)
- NPEPPS (aminopeptidase puromycin sensitive)
- ZNF292 (zinc finger protein 292)
- SLC8A1 (solute carrier family 8 member A1)
- IFI16 (interferon gamma inducible protein 16)
- MEF2A (myocyte enhancer factor 2A)
- RPL34 (ribosomal protein L34)
- GARS1 (glycyl-tRNA synthetase 1)
- NME2 (NME/NM23 nucleoside diphosphate kinase 2)
- LCORL (ligand dependent nuclear receptor corepressor like)
- RPL32 (ribosomal protein L32)
- H3-3B (H3.3 histone B)
- RPS5 (ribosomal protein S5)
- COL6A1 (collagen type VI alpha 1 chain)
- CSDE1 (cold shock domain containing E1)
- CSNK1G1 (casein kinase 1 gamma 1)
- UBE2O (ubiquitin conjugating enzyme E2 O)
- SREBF2 (sterol regulatory element binding transcription factor 2)
- SPARC (secreted protein acidic and cysteine rich)
- S100A6 (S100 calcium binding protein A6)
- IARS1 (isoleucyl-tRNA synthetase 1)
- NRIP1 (nuclear receptor interacting protein 1)
- RHOA (ras homolog family member A)
- STAT1 (signal transducer and activator of transcription 1)
- RPS3 (ribosomal protein S3)
- LUC7L (LUC7 like)
- DDR2 (discoidin domain receptor tyrosine kinase 2)
- S100A9 (S100 calcium binding protein A9)
- MED13L (mediator complex subunit 13L)
- HAND2 (heart and neural crest derivatives expressed 2)
- ANKRD17 (ankyrin repeat domain 17)
- NCAM2 (neural cell adhesion molecule 2)
- HERC4 (HECT and RLD domain containing E3 ubiquitin protein ligase 4)
- ARPP19 (cAMP regulated phosphoprotein 19)
- LGALS1 (galectin 1)
- RPL7A (ribosomal protein L7a)
- SYT1 (synaptotagmin 1)
- SSBP2 (single stranded DNA binding protein 2)
- B3GALT1 (beta-1,3-galactosyltransferase 1)
- DLC1 (DLC1 Rho GTPase activating protein)
- PFN1 (profilin 1)
- GOLGA4 (golgin A4)
- ADAR (adenosine deaminase RNA specific)
- NDRG1 (N-myc downstream regulated 1)
- IGFBP4 (insulin like growth factor binding protein 4)
- EGLN1 (egl-9 family hypoxia inducible factor 1)
- INTS2 (integrator complex subunit 2)
- SP100 (SP100 nuclear body protein)
- PUM2 (pumilio RNA binding family member 2)
- GNAS (GNAS complex locus)
- NPLOC4 (NPL4 homolog, ubiquitin recognition factor)
- SEPTIN2 (septin 2)
- ZMYM2 (zinc finger MYM-type containing 2)
- ARHGAP5 (Rho GTPase activating protein 5)
- RPS17 (ribosomal protein S17)
- ANKRD10 (ankyrin repeat domain 10)
- PRR11 (proline rich 11)
- JMJD1C (jumonji domain containing 1C)
- DYNC1H1 (dynein cytoplasmic 1 heavy chain 1)
- ITPR2 (inositol 1,4,5-trisphosphate receptor type 2)
- ZFAND3 (zinc finger AN1-type containing 3)
- TKT (transketolase)
- FOXO3 (forkhead box O3)
- TUBB (tubulin beta class I)
